SNW1 (DataSet_04_049)
Homo sapiens, KnockTF

Method: differential expression after knockdown or knockout of a transcription factor or cofactor; direction is not given

Most changed genes, in the source's order (500):
KIF25, SSTR3, OSTN, GRAMD1B, RND3, TRIM50, CCL2, ATP13A4, POM121L2, WIF1, GPR179, ASPHD2, GPX6, KANK3, ZNF705D, TNF, CGNL1, CCL22, SASH3, FRG2B, ETV7, RAI2, MMP25, CEACAM1, PALLD,
CD200R1, KRT9, ARHGEF17, NEU4, STMN4, TUBA8, TLR1, FGF9, OMG, NPAS3, SLC34A2, SLC6A20, FRG2, MAP2, RAPGEF4, SRPX2, RNF112, DAB2IP, AUTS2, SPRR3, MGC16275, DTX3, ADAP2, TBX4, DOCK10,
SLC35F4, ROBO4, CELP, TNFRSF25, CRHBP, XIRP1, FIBCD1, IFFO1, PCDH12, FST, ASB16, FOXD4L1, MPZL2, CHRDL2, CALD1, CLCN1, CCL3L3, PPP2R2C, SLC14A1, CACNB4, PRSS22, PROX1, FAM110B, BTLA, PPY,
CCR7, CCRL2, SLAMF7, CYP2J2, ZMYND15, ABI3BP, PIGR, GOLGA6C, GRAMD1C, PIPOX, GRM7, LSP1, IL7R, CD101, HMGA2, APOC2, RFPL4A, SYS1-DBNDD2, IL1B, CD2, MSI1, CGA, FBXW12, GJB7, SLC26A9,
SERINC4, LIF, CNFN, SLFN12, ADCY2, FRMD4B, IL1RN, SDR9C7, LEFTY1, ENAM, CHIT1, HEY2, TNS3, SP7, ARNT2, NKAPL, FER1L6, PCDHGA11, DHRS9, EYS, MASP1, HMCN1, ABCC8, SYCP1, OR1F2P,
NTN5, VGF, FOLR3, F2RL1, ESRP2, LRFN3, UNC80, KCNE4, ABCA10, DISP1, LDHAL6A, SULT1C2, CNGA1, PRR20B, PRR20A, PRR20D, PRR20C, PRR20E, CT47A1, PALM2AKAP2, GPR183, CDK18, HP, GNRH2, S100A5,
SLFN11, TICAM2, ANKRD44, FRY, FRG2C, CMTM2, ARC, TTC39C, EGR1, ZNF890P, ST18, SPIB, CYP46A1, EPN3, PHF21B, EGR2, NUP210L, GABRB1, CD8B, LCK, RP1L1, CTAG1B, THSD4, EGFL6, ARHGEF5,
ARHGAP10, IGFBP2, FBP2, ATP9A, TFAP2C, GFPT2, RPLP0P2, SSX4, SERPINE1, MCTP1, EIF4E1B, RSPH10B, CCL3, FBLN2, UBE2C, ENC1, HFE, SYT1, SEMA6A, HCK, CDO1, RGS22, ENPP2, CHRNA1, CARD14,
RXRG, RSPO2, TGIF2LX, SIM2, SLC2A6, SLC7A3, TMEM63C, HSPB7, TLR10, RIMKLA, MBOAT4, KCND2, CPNE4, PCDHGA1, PDE1B, GTF2A1L, PAGE3, HKDC1, RAB15, SUN3, CD5L, IPCEF1, CD79A, F3, SHANK2,
C9orf153, CC2D2B, MTRNR2L8, ARMCX2, LIM2, ZIC1, CSF1R, XPNPEP2, ZSCAN5B, CD14, KCNK7, S1PR3, SIK1, SGK1, CACNA1G, TUBA3D, SEC14L2, ASB2, RASSF2, ATP1B4, VWF, GBP3, KDR, GDF1, MYH11,
HORMAD1, VWA5B2, DCDC2, SLC17A4, PLCH2, TDRD9, TEKT4, C8orf48, ANTXR1, PAH, MUC13, MAGEB18, SCN4B, AMBN, NLRP10, EPHA10, SATL1, ZNF829, MYBPC1, PAX5, CASP4, ZNF470, TSPYL3, HLA-DPA1, SAMD9,
INPP1, ADAMTS13, ZFP37, PRSS3, FGF8, MMP1, ABCA9, GEM, IRAG1, NKAIN1, ACSBG2, TMEM132B, SPATA21, ATP1A2, PRR4, OSCP1, HIVEP2, TNNI3K, GNAI1, UCN2, NLGN4X, FGF18, RAB37, ELAVL3, C6orf141,
PDE6G, CHD5, TDRD6, SCRT2, PI16, F2RL2, PPP1R10, RIPK3, TINAGL1, NR4A1, CALCRL, DUOXA1, DPPA2, GPRC6A, ZSCAN4, PRR9, FOS, CNTNAP4, FSTL4, FOXD4, FBN3, ETNK2, FARP1, TIGD3, MAP7D2,
CETP, TEKT5, EGR3, TAF6L, SCUBE2, AQP7, GNGT1, ACSM2B, ADAMTS17, FAM171B, BNIP5, LTF, IFIT2, CEACAM21, CEBPE, HSD17B3, ETS1, ZFHX3, RHBDL2, DNAJB13, FOSL2, ABCG2, CSRNP1, F13B, H1-5,
TULP2, CYP3A43, GNA15, ACTL6B, IGSF9, SERPIND1, SLC5A1, SLC5A4, HOXA1, HOXA3, LHX3, CUBN, RASGRF2, GBP1, NR4A3, PLEKHG1, CHST3, FOXJ1, TRPM1, GH2, ZNF365, SLC5A2, RHBDL3, ASB15, TKTL2,
GIP, CFAP157, SPATA18, SLC45A2, HNF4G, CXXC4, FBXW10, GOLT1A, ALOXE3, MYT1L, FZD9, MBP, CACNA1E, DLL1, CAPN8, ARSH, OR2A12, KIR2DL3, FXYD1, GDAP1, MCOLN1, ZNF202, CLEC4A, CHRNA10, IQCF3,
ARHGEF35, TM4SF1, LYPD4, CRB3, CT45A1, TXK, GPT, PLAT, DMGDH, STH, PLEKHA6, TAS1R1, CCDC154, GALNT3, UBL4B, IER5L, GARIN5A, VCAN, ARAP2, HHAT, LXN, RNF144B, AHSG, SLC25A48, ARHGAP36,
TIAM1, CCR3, SCN5A, UGT2B15, CCDC13, N4BP2L1, PDE6B, STC1, PDZK1IP1, GRIN1, RASD1, ACOXL, PKD1L1, KRCC1, CDH1, COL5A3, COL12A1, SERPINI2, HHLA2, KMO, BMP4, GUCY2D, ATP6V0D2, CRIM1, ROBO1,
TEX13B, WDR49, KCNE1, CHST15, LOC100240735, GH1, CGB2, VWCE, MYO1A, ATXN1L, ZNF382, ATP4A, MAGEB4, DMRT1, LYZL4, CAMK1D, PGPEP1L, SLC23A3, ABCC6P2, IL33R, LY6G5C, TRIM26, UTS2, MT1B, SSH3,
ALDH3A2, CACNA1B, DDAH1, MX1, TFF3, C15orf62, MGAM, GPATCH3, DCHS1, CSF2RB, TBC1D30, RBMS2, KLK14, IL18RAP, CLDN4, TAC1, GAS7, HHATL, TRIM67, PRRG2, CHRFAM7A, LRRN3, TRIML2, NBPF6, TSPAN18
